# LDHAL6B

Organism: Homo sapiens
Source: Harmonizome dataset LINCS L1000 CMAP CRISPR Knockout Consensus Signatures
Set type: gene perturbation
Association: gene-gene associations by differential expression of gene A following perturbation of gene B
Measurement: gene expression by L1000 assay

lactate dehydrogenase A-like 6B.  (NCBI Entrez Gene Database, 92483)

Increased expression (250):
XIC SIRT3 BEX1 CRABP2 SERPINB2 RNPS1 STC2 HSPA1A OXA1L PDE4B SNAP25 GAB2 SMC1A RTN2 ELANE BRD4 SUV39H1 KANK1 NBPF10 APOD FRS2 H1-0 CREB3L2 WEE1 NFATC3
DUSP5 SPRY2 PLK2 ADGRL2 SEC14L1 STAT6 CXCL1 CIT INSR ADM AHCYL1 GATM RHOBTB3 VAMP1 MAP7 MAN2A1 AZU1 KRT14 TM4SF1 CREBBP CTSG DDX21 GLS EDNRB LMAN1
EDEM1 OGT NAV2 HACD3 LSM5 HSPB8 SLC7A8 ENOPH1 PBX3 CENPE S100A12 ZBTB43 BAZ2A DSG3 KDM5C ZMIZ1 TTC39A EXOC5 SASH1 RET HMGCS1 ARID1A GABRP TNC MAPK8IP3
MED13 NEAT1 PCDH9 PAX5 CHGB NNT ARMCX2 RTN4 MDM2 CLIP1 TLK2 AKAP17A CD79A CHD7 RGL1 SOX9 SRC ENPP2 HSPA9 ETS2 AKAP13 ESR1 EML4 SPRR1A TIMM22
WBP2 EIF1AX SWAP70 GNA13 TUT4 JAK1 HSPA4L LAMP5 CD74 HMOX1 YWHAE TSC22D2 MELK JMJD6 LRIG1 GOLIM4 CXCL14 MRPS30 ACIN1 TAOK3 RAB7A KIF5B TOB2 SPATA20 DDX3X
CITED2 SPRR2B ATP8A1 KPNB1 RAPGEF5 CBX1 SPAG9 KRT16 TPD52 MID1IP1 NEFM UBA6 CCN2 TFAP2C BCL2L2 FAM110B CDC50A SPRR1B ADCY9 RND3 PPP1R15A TRIO AFF1 ITPR1 CEP350
SPINK5 NTRK2 FOXJ3 HIP1 RASA4 GSTA1 PIGR PPP1R13B ZBTB35 PHLPP1 PPP4R3A RHOB ATXN7 TUBA4A USP13 PLCXD1 DUOX2 RABGGTB GATAD2A TLE1 RYBP UBP1 ATAD2 SDC2 CRABP1
HNRNPA2B1 CDK5RAP3 STK26 FNDC3A HOXC6 TACC1 AGPAT5 MSL1 IFRD2 HSPH1 NKX2-1 SLC2A3 CA12 CDKN1B SERPINB4 SNRPA STMN2 MARCHF6 SFMBT1 ELL2 PRKD2 ETV5 PUM2 SMARCC2 KPNA4
HIPK1 TMEM131L ZNF146 KLC2 HNRNPA3 FLNB NDC1 CHD9 UBB HMG20A PNISR USP47 FCER2 CCL14 KDM6A JMJD1C EIF3M PIGB NAA15 HSD17B6 PHIP PARM1 AGAP1 CASP7 CDC42EP4
PARP2 SEZ6L2 TTN PANK3 IVL SLC35D1 SF3A2 NDRG4 MEF2C VAMP2 SRSF1 SLC38A1 GTF2I TRIP6 RFX5 EHD3 CCNA2 RNF19B PRTN3 TMPRSS11E DYNLL1 F13A1 TFF3 RUNX1 GOLM1

Decreased expression (250):
RPS4Y1, AKR1C3, EIF5A, AKR1C2, IFI6, PCNA, AMIGO2, CLEC7A, NUSAP1, THBS1, SERPINF1, MLF1, CFH, THBS2, AKR1C1, EPCAM, C3, GNAS, CSTA, PRKAR2B, RGS10, ASPN, RARRES1, NMU, SPARC,
ALOX5, ADIRF, UCHL1, SCNN1A, CTSK, PPP2R3C, KMO, TMEM230, PRKACB, TMT1A, MSR1, ECM2, MGP, GREM1, NSL1, COL11A1, SEMA3C, UCHL3, HNRNPL, ATP5F1C, FABP4, IGF1, MAL, SLC38A2, CP,
BIRC3, CYBB, PSMA6, SPINT2, BCHE, BIRC2, DCN, LOX, BPHL, SLPI, MDK, FAM162A, ALG5, GINS1, GUCY1A1, SERPINE2, VCAM1, APOC1, ID1, TIMM8B, BCL2A1, NVL, HAMP, TXNDC9, SAMSN1,
DEGS1, MS4A4A, PSMB9, LXN, CD36, DHRS7, GSTO1, EVI2A, CYTL1, GPR65, NQO2, GUK1, FTH1, RPP40, SNCA, AXL, ZNHIT1, VNN1, PLN, BAD, PLA2G2A, CCNE2, CXADR, CD52, MX2,
LTBP1, KLRB1, IFT52, PCK1, CETN2, CST3, NDUFB5, JCHAIN, COX7B, KRT19, NUTF2, SERPINB6, TSPAN4, CENPU, LIMCH1, TUBA1A, DLD, SCD, NUAK1, SSR3, RARRES2, JAG1, TOX3, MRPL57, EIF1AY,
NR2F1, ASH2L, C1orf54, CPVL, CDK2AP2, TM6SF1, RETREG1, PANK2, TMEM14B, COMT, HTRA1, GCHFR, CAV2, TSPAN13, F5, UFD1, GPX1, PSME1, TMX4, SDF4, LPAR6, NDUFB2, HMGB3, ADH1B, COMMD8,
TSNAX, CD86, GPX3, CCL20, C1R, GMDS, SNHG32, CRIP2, MKKS, HILPDA, CFI, NDUFB7, TDP2, PAK1IP1, TFDP2, SRPX, EFEMP1, POLR2D, WASHC3, GTPBP8, VCAN, NQO1, CDH1, ARL3, AHNAK2,
KDM5D, CCN5, IARS2, NXT1, PELI2, POLR2G, FST, SERF2, CLU, EFHC1, EPHX1, RRAS, ICOS, GLRX5, TNS3, ANKMY2, WFDC1, RER1, RTN1, UFSP2, AP5S1, OGN, MANSC1, TNFSF10, LSM1,
UCP2, MAF, PRDX3, SNRPB, SLC6A8, FXYD6, SLC35A5, CDKN1C, TADA2A, FDX1, EPYC, GIMAP6, SLC25A46, CRNKL1, HGF, ADD3, SIRT5, CD96, PSMC2, APOBEC3G, LDLRAD4, DSTN, THYN1, MIR22HG, PSMA7,
CRYL1, CTSH, MARCHF1, LYPLA1, CREBL2, ARPC5, MRS2, MRPL48, PPP1CA, CAMK2N1, CX3CR1, ARHGAP15, RGS1, GPX2, TIPRL, MAGEA3, INSM1, FBXO28, LY86, NEDD9, G6PD, P3H4, MME, TCEAL9, ARPC4

Link: https://ncbi.nlm.nih.gov/gene/92483
